Organism: Homo sapiens
Source: Harmonizome dataset CMAP Signatures of Differentially Expressed Genes for Small Molecules
Set type: small molecule perturbation
Association: gene-small molecule associations by differential expression of gene following small molecule perturbation
Measurement: gene expression by microarray

Increased expression (100):
- ADAM22 (ADAM metallopeptidase domain 22)
- AK1 (adenylate kinase 1)
- ALDH2 (aldehyde dehydrogenase 2 family member)
- ALDH3B2 (aldehyde dehydrogenase 3 family member B2)
- ANKZF1 (ankyrin repeat and zinc finger peptidyl tRNA hydrolase 1)
- ANP32A (acidic nuclear phosphoprotein 32 family member A)
- ARHGAP19 (Rho GTPase activating protein 19)
- ARHGDIB (Rho GDP dissociation inhibitor beta)
- ARHGEF28 (Rho guanine nucleotide exchange factor 28)
- ARMH3 (armadillo like helical domain containing 3)
- ATG4B (autophagy related 4B cysteine peptidase)
- ATXN8OS (ATXN8 opposite strand lncRNA)
- BIK (BCL2 interacting killer)
- BTD (biotinidase)
- C22orf46P (chromosome 22 open reading frame 46, pseudogene)
- CALCRL (calcitonin receptor like receptor)
- CDK9 (cyclin dependent kinase 9)
- CEP63 (centrosomal protein 63)
- CHPF2 (chondroitin polymerizing factor 2)
- CLASP2 (cytoplasmic linker associated protein 2)
- CNPY3 (canopy FGF signaling regulator 3)
- CYP2B7P (cytochrome P450 family 2 subfamily B member 7, pseudogene)
- CYP2E1 (cytochrome P450 family 2 subfamily E member 1)
- DGAT1 (diacylglycerol O-acyltransferase 1)
- DHX8 (DEAH-box helicase 8)
- DIXDC1 (DIX domain containing 1)
- DUS2 (dihydrouridine synthase 2)
- DXO (decapping exoribonuclease)
- ERCC1 (ERCC excision repair 1, endonuclease non-catalytic subunit)
- FBLN1 (fibulin 1)
- FGFR2 (fibroblast growth factor receptor 2)
- FNDC3A (fibronectin type III domain containing 3A)
- FXR2 (FMR1 autosomal homolog 2)
- GADD45B (growth arrest and DNA damage inducible beta)
- GEMIN4 (gem nuclear organelle associated protein 4)
- GIT2 (GIT ArfGAP 2)
- GNA11 (G protein subunit alpha 11)
- H2BC5 (H2B clustered histone 5)
- HIPK2 (homeodomain interacting protein kinase 2)
- HSP90B1 (heat shock protein 90 beta family member 1)
- HSPA4 (heat shock protein family A (Hsp70) member 4)
- ICAM2 (intercellular adhesion molecule 2)
- IDH3G (isocitrate dehydrogenase (NAD(+)) 3 non-catalytic subunit gamma)
- IFI27 (interferon alpha inducible protein 27)
- IFNA21 (interferon alpha 21)
- IFT122 (intraflagellar transport 122)
- KCNC1 (potassium voltage-gated channel subfamily C member 1)
- KLHL25 (kelch like family member 25)
- MON1B (MON1 vesicular trafficking associated B)
- MPPE1 (metallophosphoesterase 1)
- N4BP1 (NEDD4 binding protein 1)
- NFAT5 (nuclear factor of activated T cells 5)
- NUP42 (nucleoporin 42)
- OAZ3 (ornithine decarboxylase antizyme 3)
- PAIP2B (poly(A) binding protein interacting protein 2B)
- PCDHB3 (protocadherin beta 3)
- PIN1 (peptidylprolyl cis/trans isomerase, NIMA-interacting 1)
- PLEK (pleckstrin)
- PLEKHG3 (pleckstrin homology and RhoGEF domain containing G3)
- PLGRKT (plasminogen receptor with a C-terminal lysine)
- PPARD (peroxisome proliferator activated receptor delta)
- PRMT7 (protein arginine methyltransferase 7)
- PTK6 (protein tyrosine kinase 6)
- RAPGEFL1 (Rap guanine nucleotide exchange factor like 1)
- RASSF7 (Ras association domain family member 7)
- RBM10 (RNA binding motif protein 10)
- RECQL5 (RecQ like helicase 5)
- REPS2 (RALBP1 associated Eps domain containing 2)
- RPL10L (ribosomal protein L10 like)
- RREB1 (ras responsive element binding protein 1)
- RRP12 (ribosomal RNA processing 12 homolog)
- RUNX1 (RUNX family transcription factor 1)
- SAFB (scaffold attachment factor B)
- SBNO2 (strawberry notch homolog 2)
- SGK1 (serum/glucocorticoid regulated kinase 1)
- SH2B1 (SH2B adaptor protein 1)
- SIGLEC7 (sialic acid binding Ig like lectin 7)
- SLC24A1 (solute carrier family 24 member 1)
- SLC25A28 (solute carrier family 25 member 28)
- SLC9A5 (solute carrier family 9 member A5)
- SOX21 (SRY-box transcription factor 21)
- SPTBN1 (spectrin beta, non-erythrocytic 1)
- SPTBN2 (spectrin beta, non-erythrocytic 2)
- SURF2 (surfeit 2)
- TFE3 (transcription factor binding to IGHM enhancer 3)
- TMPRSS2 (transmembrane serine protease 2)
- TNK1 (tyrosine kinase non receptor 1)
- TOB2 (transducer of ERBB2, 2)
- TRAFD1 (TRAF-type zinc finger domain containing 1)
- TTLL4 (tubulin tyrosine ligase like 4)
- TTR (transthyretin)
- USP48 (ubiquitin specific peptidase 48)
- VPS39 (VPS39 subunit of HOPS complex)
- VRK3 (VRK serine/threonine kinase 3)
- WDR13 (WD repeat domain 13)
- WDR18 (WD repeat domain 18)
- WHR1 (winged helix repair factor 1)
- XYLT2 (xylosyltransferase 2)
- ZNF335 (zinc finger protein 335)
- ZNF668 (zinc finger protein 668)

Decreased expression (98):
- EAF2 (ELL associated factor 2)
- PRKG2 (protein kinase cGMP-dependent 2)
- PCOLCE (procollagen C-endopeptidase enhancer)
- GLDC (glycine decarboxylase)
- CACNA1S (calcium voltage-gated channel subunit alpha1 S)
- COXFA4L2 (cytochrome c oxidase hypoxia associated subunit FA4L2)
- LENEP (lens epithelial protein)
- AGMAT (agmatinase (putative))
- TSHZ2 (teashirt zinc finger homeobox 2)
- GPR15 (G protein-coupled receptor 15)
- MAGEC2 (MAGE family member C2)
- LOC440895 (two pore channel 3 pseudogene)
- PPDPF (pancreatic progenitor cell differentiation and proliferation factor)
- SERPINF2 (serpin family F member 2)
- PLPPR2 (phospholipid phosphatase related 2)
- SMO (smoothened, frizzled class receptor)
- KRT75 (keratin 75)
- CD79A (CD79a molecule)
- PHC1 (polyhomeotic homolog 1)
- ONECUT1 (one cut homeobox 1)
- ZNF276 (zinc finger protein 276)
- COPZ2 (coat protein complex I subunit zeta 2)
- KIR2DL3 (killer cell immunoglobulin like receptor, two Ig domains and long cytoplasmic tail 3)
- CPA3 (carboxypeptidase A3)
- HOPX (HOP homeobox)
- DSE (dermatan sulfate epimerase)
- CEP97 (centrosomal protein 97)
- SEMA6B (semaphorin 6B)
- KDM5D (lysine demethylase 5D)
- BEST2 (bestrophin 2)
- FGFBP1 (fibroblast growth factor binding protein 1)
- SCARA3 (scavenger receptor class A member 3)
- STARD8 (StAR related lipid transfer domain containing 8)
- BTF3P12 (basic transcription factor 3 pseudogene 12)
- ZNF134 (zinc finger protein 134)
- BICDL1 (BICD family like cargo adaptor 1)
- SCUBE3 (signal peptide, CUB domain and EGF like domain containing 3)
- ADRB2 (adrenoceptor beta 2)
- KRT6A (keratin 6A)
- IL12RB1 (interleukin 12 receptor subunit beta 1)
- GLB1L (galactosidase beta 1 like)
- TNFSF8 (TNF superfamily member 8)
- ZNF611 (zinc finger protein 611)
- YPEL1 (yippee like 1)
- KIR2DL5A (killer cell immunoglobulin like receptor, two Ig domains and long cytoplasmic tail 5A)
- CBX4 (chromobox 4)
- LAMP5 (lysosome associated membrane protein 5)
- TRMT2B (tRNA methyltransferase 2B)
- MC4R (melanocortin 4 receptor)
- ASB8 (ankyrin repeat and SOCS box containing 8)
- STAB2 (stabilin 2)
- OR2C1 (olfactory receptor family 2 subfamily C member 1)
- PSG2 (pregnancy specific beta-1-glycoprotein 2)
- PNOC (prepronociceptin)
- CNTNAP1 (contactin associated protein 1)
- CD19 (CD19 molecule)
- KIR3DL1 (killer cell immunoglobulin like receptor, three Ig domains and long cytoplasmic tail 1)
- NPY4R (neuropeptide Y receptor Y4)
- IGFALS (insulin like growth factor binding protein acid labile subunit)
- LINC00652 (long independently transcribed non-coding RNA 652)
- VSIG4 (V-set and immunoglobulin domain containing 4)
- ANKRD55 (ankyrin repeat domain 55)
- FGF17 (fibroblast growth factor 17)
- CD180 (CD180 molecule)
- PACS1 (phosphofurin acidic cluster sorting protein 1)
- KLHL11 (kelch like family member 11)
- EYA1 (EYA transcriptional coactivator and phosphatase 1)
- KCNA1 (potassium voltage-gated channel subfamily A member 1)
- ZNF286A (zinc finger protein 286A)
- IRF8 (interferon regulatory factor 8)
- SLC16A10 (solute carrier family 16 member 10)
- ISLR (immunoglobulin superfamily containing leucine rich repeat)
- UTP11 (UTP11 small subunit processome component)
- MT4 (metallothionein 4)
- ALOX15B (arachidonate 15-lipoxygenase type B)
- OVOL1 (ovo like transcriptional repressor 1)
- EPN1 (epsin 1)
- SLC24A2 (solute carrier family 24 member 2)
- GTF2A1 (general transcription factor IIA subunit 1)
- CDR2L (cerebellar degeneration related protein 2 like)
- MAGEC1 (MAGE family member C1)
- SST (somatostatin)
- TUBAL3 (tubulin alpha like 3)
- TMPRSS4 (transmembrane serine protease 4)
- DRP2 (dystrophin related protein 2)
- HOXB1 (homeobox B1)
- ZNF652 (zinc finger protein 652)
- ZNF573 (zinc finger protein 573)
- TTLL7 (tubulin tyrosine ligase like 7)
- ZKSCAN4 (zinc finger with KRAB and SCAN domains 4)
- TNFSF13 (TNF superfamily member 13)
- HTR6 (5-hydroxytryptamine receptor 6)
- EMID1 (EMI domain containing 1)
- APBB1 (amyloid beta precursor protein binding family B member 1)
- IHH (Indian hedgehog signaling molecule)
- TSPAN7 (tetraspanin 7)
- ATP12A (ATPase H+/K+ transporting non-gastric alpha2 subunit)
- DGCR5 (DiGeorge syndrome critical region gene 5)

Set: prednisolone-265
